Set: 1-NITROSOAZOCANE
Species: Homo sapiens
Database: Enrichr library LINCS L1000 Chem Pert Consensus Sigs
Set type: genes differentially expressed after treatment with a drug or compound
Resource: https://maayanlab.cloud/sigcom-lincs/#/Download

Up-regulated or higher (246):
KRT20, PARP4, SP110, SLC2A5, SPATS2L, OXA1L, PGC, PDZK1IP1, LMO4, IL1RAP, MXRA7, SST, CD44, CREB1, TM4SF4, PRUNE2, CXCL13, MLH1, RRBP1, TOX, MSMB, NCAPD3, KLHL41, JAG1, RRS1,
IFITM3, LGALS4, DKK1, RNF167, MMP7, KDM3A, ZBED2, TYMS, TBC1D31, ARNT2, DGKA, VNN1, SMAD1, PLN, GPRC5A, SMPDL3A, HSPA6, S100A7, SC5D, ICOS, TGFBR2, ABHD3, GNA11, CHPT1, ENTPD4,
JCHAIN, GPATCH8, PSMD4, FABP7, ELMO1, EFEMP1, GPM6B, TNFRSF11B, P3H2, ST6GALNAC2, TMX4, USP18, PASK, EPHA3, MYBL1, JPT1, SGPP1, DPYSL3, SLC6A14, DEFA5, SLC4A4, LRIF1, NUSAP1, ACTG2, CDC20,
F13A1, CD200, SPINK1, KCNJ16, NFE2, QSOX1, KRT1, TXNDC9, ASNS, DEFB1, IFITM1, FKBP11, CALML5, DEPTOR, PFKP, BACH1, GATA2, NR3C1, ACTA1, APOB, RPP38, TAGLN2, GOLPH3, CAVIN2, PBX3,
LRP4, DHRS2, IFI16, FABP6, CHI3L2, LPAR2, P4HTM, SERPINI1, MGP, F12, NDFIP1, LBH, LMNB2, MCM2, VAT1, IGFBP5, DDX60, GATM, KAZN, PHYH, MAN1C1, FGF9, SORBS1, THOP1, TMPRSS2,
SECTM1, RTP4, OSBPL10, GABARAPL1, TKT, NT5DC2, SLC38A1, GRAMD4, TSPAN8, SELL, ZFP36L2, HERC6, ID3, MAMLD1, ADGRG6, ARG2, ZNF43, LRIG1, ZNF107, HMGCS1, RNASET2, AQP3, NLRP2, HSPB8, C1RL,
GALNT3, DHRS11, SCN3A, S100A8, HK2, NOTCH1, TARP, TENM1, INPP4B, ZMYM2, ORAI3, SIRT3, SLC35F2, HPRT1, PRSS8, TRIB2, R3HDM4, FGF13, PBX1, VDAC1, LMNB1, FABP1, NFE2L3, NUPR1, HIPK1,
CEMIP, RFC2, ATP11B, MICU2, DMBT1, TFAP2C, PCP4, PITPNA, KIF20A, ADGRG2, DCT, COL9A3, ECM1, ACAA1, CASP7, ID4, SEL1L3, HLA-DQA1, KRT18, LXN, ELOVL2, GNAS, NEDD9, CBS, RAD23B,
SOX11, TMEM131L, PLK2, PLAA, IFITM2, CADM1, APOC3, PPOX, ID1, SERPINB2, SFTPA2, FSD1, NCOA4, IFIT1, STK39, IMPA1, PGGHG, CDH1, CLDN10, AGR2, F2RL1, TYRP1, WASHC4, ARHGAP15, SSX1,
EDN3, LEF1, ALDOB, PTGER4, SNX10, KRT23, TMSB15A, KRT8, GEM, PRR15L, TFPI, CDS1, FLG, MPZL2, EGR2, REG1A, PBXIP1, INHBB, TRAFD1, MCM4, P2RX1

Down-regulated or lower (247):
ABCC5 ACSL1 ADAT1 ADD3 ADIRF AGTR1 AHNAK AKR1B1 AKR1C1 AKR1C2 AKR1C3 ALDH3A1 ALDH7A1 AMDHD2 ANKRD27 APLP1 APOD ASRGL1 BCAM BCL2A1 BCL2L1 C2CD5 CA12 CA2 CADPS2
CAPN2 CCDC86 CCL5 CCNB2 CCNF CD36 CD74 CD83 CDC42BPB CDCA4 CDKN1B CES1 CHMP4A CHN1 CHRDL1 CHST7 CISD1 CLDND1 CLEC11A CLU CMC2 COL10A1 COL11A1 COL9A2 COLEC12
COX17 CPB1 CRIP1 CRIP2 CRISPLD2 CSK CSNK1A1 CST3 CSTA CSTB CTSK CTSS CUEDC2 CXCL14 CYB5R2 CYBA CYBB CYP1A1 CYP4B1 CYTL1 DCAF10 DCLK1 DCUN1D4 DDX21 DIO2
DIXDC1 DYNLT1 ECM2 EIF5 EMP3 EMX2 ENC1 EPHX1 ERBB4 ESR1 ETNK1 FABP4 FAP FERMT2 FGF1 FTH1 FTL G0S2 GABARAPL2 GALNT6 GAS6 GBE1 GOLT1B GRB14 GRIA2
GSTO1 HERPUD1 HLA-DRA HOXC10 HS3ST1 HSD17B11 IARS2 IER5 IL10RA INHBA IPO13 IRS1 ITGB1BP1 KLF2 KRT19 LAMC2 LAMP5 LEPR LGALS1 LGALS3 LOX LPL LTBP3 LUM LY86
MAFB MAL MAP7 MDK METRN MFAP2 MFAP5 MFHAS1 MICAL2 MINK1 MMP10 MMP13 MMP9 MNAT1 MRPS2 MSRB2 MT1M MYO1D NCOA6 NDRG2 NDUFA3 NDUFAF3 NEBL NFAT5 NFATC3
NFATC4 NINJ2 NOSIP NPR2 NPRL2 NQO1 NR1D2 NUTF2 OXTR PAPSS2 PAX5 PDE2A PIK3R1 PIP4K2A PIR PLA2G4C PLAAT3 PLAT PLCL2 PLEK PLEKHM1 PLIN1 PLSCR4 PNKP POLR2I
POSTN PPARG PPFIBP1 PPP1R14B PPP3CA PRAME PTGDS PTOV1 PTPN4 PTX3 PVALB QDPR RAP1GDS1 RBL2 RBP1 RELN RGCC RIOX2 RND3 RPS5 S100A12 S100A6 SATB2 SCGB2A2 SFRP4
SLC39A14 SLC39A8 SMAD7 SNCA SOX17 SPP1 SPRY2 SRPX SSPN ST18 ST3GAL1 STEAP1 STK10 SYT1 TBC1D9 TBCB TCN1 TFF3 TGFB1I1 TGFB3 TGFBR3 TGIF2 THBS4 TIMM9 TMEM147
TMEM160 TNFAIP3 TNFAIP6 TOB1 TPM4 TRH TRIM16 TRIM44 TRPV2 TSPYL5 UCP2 UGCG UGT2B28 UPK1B UQCRH USP46 VCAM1 WASL YME1L1 ZBTB18 ZBTB38 ZNF423
